Organism: Homo sapiens
Source: Harmonizome dataset Tahoe Therapeutics Tahoe 100M Perturbation Atlas
Set type: drug perturbation
Association: gene-drug perturbation associations by differential expression of gene following drug perturbation
Measurement: gene expression by RNA-seq

Increased expression (100):
- PTGS2 (prostaglandin-endoperoxide synthase 2)
- NAMPT (nicotinamide phosphoribosyltransferase)
- CYP1B1 (cytochrome P450 family 1 subfamily B member 1)
- MYH9 (myosin heavy chain 9)
- CD109 (CD109 molecule)
- FNDC3B (fibronectin type III domain containing 3B)
- HIF1A (hypoxia inducible factor 1 subunit alpha)
- HIPK2 (homeodomain interacting protein kinase 2)
- RUNX2 (RUNX family transcription factor 2)
- EREG (epiregulin)
- TMEM156 (transmembrane protein 156)
- SMAD3 (SMAD family member 3)
- CTNNA1 (catenin alpha 1)
- TIPARP (TCDD inducible poly(ADP-ribose) polymerase)
- STC2 (stanniocalcin 2)
- ABCA1 (ATP binding cassette subfamily A member 1)
- NPM1 (nucleophosmin 1)
- TXNRD1 (thioredoxin reductase 1)
- HPCAL1 (hippocalcin like 1)
- AHR (aryl hydrocarbon receptor)
- SOS1 (SOS Ras/Rac guanine nucleotide exchange factor 1)
- MEF2A (myocyte enhancer factor 2A)
- JARID2 (jumonji and AT-rich interaction domain containing 2)
- ARHGAP35 (Rho GTPase activating protein 35)
- SOD2 (superoxide dismutase 2)
- NEK7 (NIMA related kinase 7)
- SSH1 (slingshot protein phosphatase 1)
- APP (amyloid beta precursor protein)
- ATP2B1 (ATPase plasma membrane Ca2+ transporting 1)
- UGCG (UDP-glucose ceramide glucosyltransferase)
- ATP11A (ATPase phospholipid transporting 11A)
- MB21D2 (Mab-21 domain containing 2)
- CADM1 (cell adhesion molecule 1)
- RBPJ (recombination signal binding protein for immunoglobulin kappa J region)
- TXNIP (thioredoxin interacting protein)
- CDC73 (cell division cycle 73)
- RBM39 (RNA binding motif protein 39)
- GALNT2 (polypeptide N-acetylgalactosaminyltransferase 2)
- MAP4K4 (mitogen-activated protein kinase kinase kinase kinase 4)
- SPTBN1 (spectrin beta, non-erythrocytic 1)
- DENND3 (DENN domain containing 3)
- LPP (LIM domain containing preferred translocation partner in lipoma)
- USP12 (ubiquitin specific peptidase 12)
- FTH1 (ferritin heavy chain 1)
- CCNL1 (cyclin L1)
- YWHAZ (tyrosine 3-monooxygenase/tryptophan 5-monooxygenase activation protein zeta)
- TRIO (trio Rho guanine nucleotide exchange factor)
- AHRR (aryl hydrocarbon receptor repressor)
- HELZ (helicase with zinc finger)
- MACF1 (microtubule actin crosslinking factor 1)
- STAT1 (signal transducer and activator of transcription 1)
- SLC2A1 (solute carrier family 2 member 1)
- SLC20A1 (solute carrier family 20 member 1)
- RYBP (RING1 and YY1 binding protein)
- DHX9 (DExH-box helicase 9)
- RAD23B (RAD23 nucleotide excision repair protein B)
- LRP5 (LDL receptor related protein 5)
- PTBP3 (polypyrimidine tract binding protein 3)
- CCNJL (cyclin J like)
- SEC23A (SEC23 homolog A, COPII component)
- UBR5 (ubiquitin protein ligase E3 component n-recognin 5)
- SSBP2 (single stranded DNA binding protein 2)
- BIRC3 (baculoviral IAP repeat containing 3)
- KCNK1 (potassium two pore domain channel subfamily K member 1)
- FLNA (filamin A)
- PCBP2 (poly(rC) binding protein 2)
- ELL2 (elongation factor for RNA polymerase II 2)
- ADAR (adenosine deaminase RNA specific)
- FAT1 (FAT atypical cadherin 1)
- PSMD14 (proteasome 26S subunit, non-ATPase 14)
- SEPTIN9 (septin 9)
- ARRDC3 (arrestin domain containing 3)
- RPS18 (ribosomal protein S18)
- IRAK3 (interleukin 1 receptor associated kinase 3)
- RPL3 (ribosomal protein L3)
- GPC6 (glypican 6)
- LMCD1 (LIM and cysteine rich domains 1)
- FAM13A (family with sequence similarity 13 member A)
- NRP1 (neuropilin 1)
- MARCHF6 (membrane associated ring-CH-type finger 6)
- YWHAE (tyrosine 3-monooxygenase/tryptophan 5-monooxygenase activation protein epsilon)
- LRBA (LPS responsive beige-like anchor protein)
- PPP1R15A (protein phosphatase 1 regulatory subunit 15A)
- ERO1A (endoplasmic reticulum oxidoreductase 1 alpha)
- ZMIZ1 (zinc finger MIZ-type containing 1)
- VAPA (VAMP associated protein A)
- ZNF292 (zinc finger protein 292)
- FHIT (fragile histidine triad diadenosine triphosphatase)
- ACTR3 (actin related protein 3)
- PELO (pelota mRNA surveillance and ribosome rescue factor)
- SPRED2 (sprouty related EVH1 domain containing 2)
- CAB39 (calcium binding protein 39)
- PACSIN2 (protein kinase C and casein kinase substrate in neurons 2)
- RAB8B (RAB8B, member RAS oncogene family)
- UHMK1 (U2AF homology motif kinase 1)
- DHX15 (DEAH-box helicase 15)
- GPCPD1 (glycerophosphocholine phosphodiesterase 1)
- MYO1B (myosin IB)
- CORO1C (coronin 1C)
- GPAT3 (glycerol-3-phosphate acyltransferase 3)

Decreased expression (100):
GAPDH PTMA TMSB10 VIM HLA-B FTL HMGA2 NDRG1 ASPH EFNA5 GLIS3 RPS6 TPT1 NRG1 ACTG1 TMSB4X MT2A HSP90B1 TMEM165 RPS19 CD55 HERC4 RPLP1 FN1 IFI27
RPL37A LOC102724023 RPL35A RPS3 INTS6 P4HB SOX4 AEBP2 RPL37 PABPC1 ASH1L B2M RPL26 AKAP9 RPL9 HLA-A RPL31 RPL11 RPL34 RPS27A EIF5B RPL23 LOX RPL8 S100A9
KCNQ5 SLC38A2 RPS16 LIMCH1 SEC31A RPL12 MRPS6 GCC2 RBM25 RPS21 RPLP2 DPYD S100A6 RPS8 RASAL2 RPS27 RPS5 TTC3 RPS24 RACK1 ARIH1 RPS25 BPTF RPL36 RPS29
TM4SF1 WSB1 TBCA CDK13 TFPI HNRNPH1 VDAC1 CDH11 ZCCHC7 UQCRB RPS12 MTDH ETV1 SPDYA ARID4B LRRC23 EGR1 TAS2R14 AP3B1 ITGA2 RPL18 RAI14 CRIM1 RPL28 RANBP17

Gene set: Dapagliflozin ((2S)-1,2-propanediol, hydrate)_SW 900
Dapagliflozin ((2S)-1,2-propanediol, hydrate) perturbation in SW 900 cell line (Tahoe Therapeutics)
